Organism: Homo sapiens
Source: Enrichr library HDSigDB Human 2021
Set type: gene signatures collected for Huntington's disease research
Resource: https://www.hdinhd.org/

Genes (107):
KRT83 UQCRQ TAC4 ITGA11 SGK2 HNF1A PELP1 TPT1P8 FAM20A LSAMP IMPG2 ZMIZ1 NAT8B PRPSAP1 HSPG2 KSR2 MBD3 PPEF2 CREB3L2 LSMEM1 CRIPTO3 UGT2B4 RRAGA TNFSF13 NRXN3
USP10 OR4D1 DISP2 ANGPTL3 CD248 KCNK9 SGCD PRRC2C MED12 SPATA31D1 CDC50B HBE1 ALPG HBG1 OR10H2 VWA7 MUSTN1 CCER1 ADRA1D OR5P2 KMT2A STMN4 SPATA31D3 LRP1 HSD17B11
GLDC SLCO1A2 ADGRE5 UGT2B10 KRT24 UGT2B17 TPT1 CAPN11 TSC2 ADGRE2 NAT8 ZFP42 MED13L ATOH7 MAP1A UGT2B15 UGT2B28 PROSER1 ALPI ALPP FOXK1 NID1 NCAM1 SOCS5 KRT86
CABP2 OR10H1 FASN NOTCH1 OR52N5 COMP SERPINB12 PHYHIP AKR1B15 HBG2 GSTO2 FRYL ATXN2 ABCB5 PDGFRB NLGN2 SLC6A9 CREBBP KRT81 OR10H5 UGT2B7 HIVEP3 OAS1 UGT2B11 SYVN1
ABRA GRK1 CRIPTO KCNJ10 AKR1B10 TMEM207 COL1A2

Set: Genes Changed In Cerebellum Of 1 D ATXN2Q127 Mice E-MTAB-6293
Study: E-MTAB-6293
